Organism: Homo sapiens
Source: Enrichr library Disease Perturbations from GEO
Set type: genes differentially expressed in disease samples or models against controls
Resource: http://www.ncbi.nlm.nih.gov/geo/

Up-regulated or higher (299):
ACP5, ACTA2, ACTG2, ADM, AGA, AK5, ALDH1A1, ALPL, ANKRD1, APCDD1, APOBEC3B, ARHGAP18, ARHGDIB, ARRDC4, ARSJ, ATP1B1, ATP6V0D1, B2M, B3GAT3, B3GNT2, BAMBI, BEX1, BLVRA, BMPER, BST2,
BTBD3, BTN3A3, C12orf75, C7, CAP1, CARD16, CASP1, CAV1, CAV2, CAVIN3, CCDC177, CCL2, CCN4, CCNB1, CCND1, CCR1, CD163L1, CD63, CD82, CD9, CDC14C, CDC6, CDCP1, CEMIP, CFH,
CFL1, CHRM2, CHRNA1, CKS2, CLDN1, CLEC2B, CMKLR1, COL3A1, COLEC10, CORIN, CORO1C, CPED1, CPPED1, CRISPLD1, CT47A7, CTPS1, CTSS, CXCL1, CXCL10, CXCL8, DAD1, DDAH1, DDX12P, DEPP1, DHDDS,
DIO3, DKK1, DKK2, DMPK, DRAM1, ECE1, EDNRA, EDNRB, EIF1AY, EMC7, EMP1, ENTPD1, EPHA5, EPSTI1, ERAP2, F2RL1, FADS2, FKBP14, FOLH1, FOXD4L4, FUCA1, FUS, GALNT7, GBP3, GDF15,
GGH, GLDC, GMFG, GOLGA8T, GPNMB, GPR39, GPRC5B, HACD2, HBEGF, HERC4, HERC6, HGF, HK2, HSPA8, HSPB1, IFI27, IFI30, IFI35, IFI44, IFI44L, IFI6, IFIT1, IFIT2, IFIT3, IFITM1,
IGFBP5, IL6, INS-IGF2, ISG15, ITGA2, ITGA3, ITGA6, ITGA7, ITGA8, JAG1, KCNJ6, KCNK2, KCTD20, KDELR3, KIT, KLRC4-KLRK1, KPNA2, KRT7, KRTAP1-1, LAP3, LAPTM4A, LAPTM4B, LCE2A, LGALS3BP, LILRA6,
LIPN, LOC100130331, LOC388022, LOC645195, LOC729461, LPAR3, LRRC59, LY6E, LY6K, LY86-AS1, MAB21L2, MCAM, MET, MFSD1, MGARP, MGLL, MICOS10, MIR105-2, MLLT11, MMP1, MMP3, MSX2, MX1, MX2, MYH11,
MYOCD, MYPN, NCKAP5, NES, NID2, NIPSNAP3A, NLRP10, NME1-NME2, NQO1, NREP, NRN1, NT5E, NTM, NTN4, OAS1, OAS2, OAS3, OGFOD1, OSTC, OXTR, PARP14, PARP9, PCDH18, PDIA6, PKD1L1-AS1,
PLAT, PLAU, PLEKHB2, PLPPR4, PPIAL4A, PPIF, PPP1R14A, PRC1, PRSS23, PRXL2A, PSG2, PSG3, PSG4, PSG5, PSG6, PSG7, PSG9, PSMB8, PSMB9, PSME2, PTTG1, RACGAP1, RDH5, RGCC, RGS2,
RHOJ, RIGI, RND3, RNF152, RNU5D-1, RPS26, RRM2, RSAD2, RTN1, S100A4, SAMD9L, SELENOP, SEMA3A, SHCBP1, SLC14A1, SLC17A5, SLC1A1, SLC20A1, SLC20A2, SLC38A4, SLC5A3, SLC7A11, SLC7A2, SLFN11, SLFN12L,
SLITRK6, SOCS2, SPATA31A1, SPCS3, SPRR2G, SQOR, SRPRB, SSR1, STARD4, STAT1, STC1, STING1, STT3A, SULF1, TAP1, TCTA, TENT5C, TFAP2C, TFPI, TGFBR2, THY1, TIGAR, TIMP3, TLDC2, TLR3,
TLR4, TMED9, TMEM120B, TMEM171, TNFRSF11B, TNFSF18, TRAM1, TRIM5, TRPA1, TRPV2, TSLIG3A, TSPAN18, TSPAN9, TSPY3, USP41P, USP53, VCAM1, WFDC1, WNT16, WNT2, XAF1, XAGE5, ZNF626, ZNF667-AS1

Down-regulated or lower (301):
ABCA8, ABI3BP, ACSS3, ADAMTS6, ADAMTSL1, ADGRL2, AGAP12P, AKR1C2, AKR1C3, AKT3, ALDH3A2, AMZ2P1, ANGPTL2, ANGPTL4, ANKRD12, ANKRD50, AOPEP, APCDD1L, ARB2A, ARHGAP31, ASH1L, ASIC1, BACC1, BCAT1, BCL6,
BEX4, BLID, C1D, CA12, CASTOR2, CBLB, CCDC59, CCPG1, CD109, CD55, CDC42BPA, CDH11, CDH13, CDH2, CDK11B, CDK14, CDKN1B, CEP95, CFB, CFLAR, CHML, CLU, CMIP, CMKLR2, CNTN3,
COMMD3, CPM, CPT1C, CPXM2, CSGALNACT1, CYP1B1, DDIT3, DGKI, DHX16, DLX2, DMXL2, EEA1, EFL1P1, ELN, ENPP2, EOGT, ETV6, EYA2, FAM162A, FAM171B, FAP, FCHO2, FGFR2, FHIP1A, FLNC,
FNDC1, FNIP2, FOXD1, FOXO3B, GALNT15, GCC2, GCLM, GFPT2, GLIS3, GNAQ, GOLGA8DP, GPC6, GPCPD1, GRPR, GTF2IRD2B, GUSBP2, GUSBP3, GUSBP4, GUSBP9, H6PD, HACD4, HILPDA, HIVEP2, HLA-DPA1, HMCN1,
HS3ST3B1, HSD17B11, HTRA1, ID2, IFT38, IMPA2, INSR, IRAK4, IRF2, IRX3, ISOC1, JAM2, JARID2, JMY, KCNJ15, KCNJ2, KCTD4, KIAA1549L, KLHL13, LAMA2, LINC00965, LINC02901, LMO4, LOC100130876, LOC100996333,
LOC441259, LOC728323, LRCH2, LRP1, LRP5, LRRC37A3, LRRC37B, LSAMP, LTBP2, LY75-CD302, MAB21L1, MAML2, MAN1A1, MAP2K5, MEST, MFAP4, MFAP5, MFF, MIR145, MIR15A, MIR31HG, MKX, MOK, MPDZ, NBPF19,
NEDD4L, NEXN, NFASC, NFIL3, NFIX, NID1, NOG, NPIPB3, NPIPB5, NPR3, NR1D2, NRIP1, NRP2, NSA2, ORC4, P4HA3, PARD3, PARN, PCDHA5, PCDHB9, PCSK2, PDE7B, PDXDC2P, PEAR1, PENK,
PGM2L1, PHF3, PI4KAP1, PIM1, PITPNC1, PLA2G4A, PMEPA1, PMS2P6, POPDC3, PPIAL4C, PPP2R3A, PPP4R1L, PRKAA2, PRKCA, PRPS2, PRSS12, PTGS2, PTMA, PTPN13, PTPRN, PXK, RAC1, RAD17, RAD50, RALGAPA1,
RAP1B, RASA4CP, RB1CC1, RBMS1, RBMS3, REV3L, RGPD2, RGPD3, RGPD6, RGPD8, RNF214, RNU2-1, RORA, RPL23AP82, RPS3A, RUNX2, RXRB, SAMTOR, SATB1, SCG5, SERPINF1, SERPING1, SESN3, SH3BP5, SIK3,
SIX1, SKIL, SLC16A7, SLC27A6, SLC38A5, SLC7A5P2, SLPI, SMA4, SMAD9, SMARCA2, SMC3, SMC6, SMG1P2, SMG1P5, SMPDL3A, SNAI1, SNORA70, SNORD116-5, SNORD13, SNORD13P3, SNORD41, SNORD5, SNX33, SOS1, SOS2,
SPOCK1, SPOPL, SPTLC3, SRGAP2, STAT5A, STK38, SYNC, SYNE1, TANC2, TATDN1, TBC1D2B, TBC1D3H, TCEA3, TGFBR1, TGFBR3, TGIF1, THBS2, TIFA, TLE3, TM4SF20, TMEM106B, TMEM255A, TNC, TNFRSF21, TPR,
TRPS1, TSPAN5, TTC21B, UGGT2, ULK2, UPK3BL1, USP37, VCAN, VEGFA, VPS51, WASF1, WASHC2C, WASHC3, WIPF1, WWTR1, YPEL1, ZBTB41, ZBTB44, ZNF148, ZNF252P, ZNF37A, ZNF395, ZNF521, ZNF566, ZNF721,
ZNF845

Gene set: autism spectrum disorder DOID-0060041 human GSE62632 sample 1036
Study: GSE62632
